BRD-K89329876_-666_SW620_6.0_h_40.0_um
Homo sapiens, Harmonizome dataset LINCS L1000 CMAP Signatures of Differentially Expressed Genes for Small Molecules

Set type: small molecule perturbation
Association: gene-small molecule associations by differential expression of gene following small molecule perturbation
Measurement: gene expression by L1000 assay

Increased expression (54):
- S100A2 (S100 calcium binding protein A2)
- ERBB3 (erb-b2 receptor tyrosine kinase 3)
- SERPINB5 (serpin family B member 5)
- IL32 (interleukin 32)
- IL13RA2 (interleukin 13 receptor subunit alpha 2)
- PDE4B (phosphodiesterase 4B)
- HOXA10 (homeobox A10)
- KRT6B (keratin 6B)
- SMC3 (structural maintenance of chromosomes 3)
- HDGFL3 (HDGF like 3)
- APOD (apolipoprotein D)
- USP22 (ubiquitin specific peptidase 22)
- KRT7 (keratin 7)
- S100A8 (S100 calcium binding protein A8)
- UBE3C (ubiquitin protein ligase E3C)
- TRIB1 (tribbles pseudokinase 1)
- KRT17 (keratin 17)
- IGL (immunoglobulin lambda locus)
- ZEB2 (zinc finger E-box binding homeobox 2)
- TLR4 (toll like receptor 4)
- KRT14 (keratin 14)
- 1060P11.3
- GLS (glutaminase)
- OAT (ornithine aminotransferase)
- G3BP1 (G3BP stress granule assembly factor 1)
- DOCK10 (dedicator of cytokinesis 10)
- LTB (lymphotoxin beta)
- HPRT1 (hypoxanthine phosphoribosyltransferase 1)
- HOXC6 (homeobox C6)
- SLC16A7 (solute carrier family 16 member 7)
- ATF1 (activating transcription factor 1)
- FYB1 (FYN binding protein 1)
- LUM (lumican)
- ITK (IL2 inducible T cell kinase)
- S100A13 (S100 calcium binding protein A13)
- SLC25A4 (solute carrier family 25 member 4)
- CD40 (CD40 molecule)
- PTGDS (prostaglandin D2 synthase)
- COL10A1 (collagen type X alpha 1 chain)
- DCN (decorin)
- CFD (complement factor D)
- PDGFRA (platelet derived growth factor receptor alpha)
- CYCS (cytochrome c, somatic)
- MPZL1 (myelin protein zero like 1)
- ITGBL1 (integrin subunit beta like 1)
- SMC1A (structural maintenance of chromosomes 1A)
- POLR2K (RNA polymerase II, I and III subunit K)
- REEP5 (receptor accessory protein 5)
- PRNP (prion protein (Kanno blood group))
- CXCL10 (C-X-C motif chemokine ligand 10)
- CXCL9 (C-X-C motif chemokine ligand 9)
- GABRP (gamma-aminobutyric acid type A receptor subunit pi)
- COMP (cartilage oligomeric matrix protein)
- DLD (dihydrolipoamide dehydrogenase)

Decreased expression (27):
MLEC, EIF1AY, LRRC17, HP, NCAM1, LHX2, HDAC9, HSPB8, ESR1, NR2F2, ASCL1, PRR7, ORM1, RGS5, IGFBP3, CALCA, KDM5D, ARG1, LOC100505650, BEX1, WFDC2, CXCL14, AGR2, AZGP1, IL1R2,
AGT, PLK2
